Organism: Homo sapiens
Source: Harmonizome dataset LINCS L1000 CMAP CRISPR Knockout Consensus Signatures
Set type: gene perturbation
Association: gene-gene associations by differential expression of gene A following perturbation of gene B
Measurement: gene expression by L1000 assay

Increased expression (250):
GAPDH, TNFSF10, IFI44L, IFI44, IFIT1, IFIT3, MYO1C, MX2, DNAJA3, NIBAN1, SYNGR3, ISG15, MX1, IFI6, CASP10, IFI27, TFPI, AQP1, SNX11, OAS3, TIMM9, OAS2, DEFB1, GNAS, OAS1,
RPL36, LAPTM4B, HSPA6, IFI16, RSAD2, OXTR, ATF3, LMO3, SERPINB2, CD93, LSM5, BST2, HOXB7, LGALS3BP, SLCO3A1, CXCL10, CD40, MTUS1, SFTPA2, RPS17, SP110, MAFB, NID1, CLEC2B, TIMM8B,
HERC5, GBP1, DPYSL3, CRELD2, ERGIC2, NPY1R, GEM, HOXB2, OASL, AIM2, GIMAP6, CD99, PDZK1IP1, UQCR11, FOLR1, KLK8, RTP4, RPS25, PPA1, SPARC, SLPI, LIF, TFAP2C, EGFL6, IGFBP5,
COL15A1, IFI35, KLK10, MT2A, IFIT2, ACTB, JPT1, TNC, UQCRQ, CHCHD2, IFITM1, LCP1, HOPX, L1CAM, TNFSF4, RNASE1, S100A7, KLK5, PALMD, CFI, LRRFIP1, PLSCR1, KLK11, MSX1, LST1,
LPAR6, UXT, CD86, TNFAIP6, EBI3, TRIM21, GIMAP4, COX7B, HLA-B, VSIG4, EGR1, SLC43A3, MT1HL1, DEPP1, ZBTB16, AADAC, RIGI, CD55, CFB, CPE, B2M, GTF2H2B, ATP5PD, SFTPC, VTCN1,
USP18, CD70, LY96, TFG, RACK1, RPS27L, TMEM140, SPINK2, HERC6, LAMP3, RPL26, SH3GLB1, FSTL1, CASP4, SSR4, IGF2BP3, SFTPB, UBB, KYNU, LRRC17, HOXB6, RRAS2, ITM2A, HLA-DOB, GRK5,
EIF3D, RPL13, ITIH5, EEF1D, RALB, RPL35, MPZL2, BIRC3, HTR3A, EIF3E, RPL14, MRPL19, TRIM22, CD300A, ERGIC3, VCL, NNMT, MALL, IDO1, NOTCH3, THBS2, SAR1B, NUP85, FCGR2A, CASP7,
RPL29, DYNC1I2, LY6E, IFIT5, SPARCL1, HSP90AB1, MGLL, SCEL, RPS8, MUC16, EMC2, FGFR1, SEC61B, CCNG1, SELENOP, CYP1A1, TUBB2A, EGR2, TPBG, C4BPA, HSPB8, VAMP7, XAF1, ZNF512B, PRDX6,
SLC6A14, EGR3, RPL11, MSLN, OXA1L, ARMCX3, PLIN1, NEK7, RPLP2, CMAHP, CHMP5, ADAP2, LMO2, MAL, PRKACA, CCL17, GPRC5A, LYVE1, PSMB4, HPSE, COL3A1, MRPL33, ATP6V0E1, CD163, LSM1,
DDX21, SARS1, ST13, PRDX4, ELOVL5, MED28, DEFB4A, XRCC5, DPYD, RDX, KLK12, SLC25A12, WWC1, TWIST1, TMBIM1, TGFBR3, IL15RA, KRT1, VPS72, LYPD1, NRN1, DCN, ALDH3B2, LDLR, ZW10

Decreased expression (249):
SLC38A1, S100P, MAP7, USP7, KRT19, CD9, SNCA, ENC1, SLC14A1, QPCT, CYBA, ZDHHC6, EPCAM, DBF4, MMP9, LTF, SORBS2, DSP, OLFM4, LYZ, POLG2, TOX3, ACTN1, SPINT2, RAP2A,
TOB1, UBE2S, PLPP3, CHI3L1, DGKZ, AGR2, ZNF331, DACH1, GPM6B, CDC20, ELANE, EFHD2, STK26, MBL2, KRT20, MYB, PRTN3, SERINC5, BLNK, APMAP, CDH1, MYO5C, TENT5C, MPO, PYCARD,
FERMT1, NELL2, ADAMDEC1, CCNB1, DACT1, LEF1, FTH1, PHACTR2, AKAP9, GSAP, PDE4D, MSMB, AZU1, ASAP2, CSTA, CST7, GALNT1, ZNF423, CEACAM8, KLF9, CAMP, SIK1, OPN3, LCK, KRAS,
PTER, PTP4A2, PTPRE, LITAF, XYLT1, GOLIM4, RARRES1, PERP, S100A8, DDIT3, INHBA, CCDC85B, ODC1, PIK3R1, ADIRF, ID1, HMGB2, GZMK, DEFA4, ABHD2, WSB2, SPRY2, EIF4G3, CD52, NDRG1,
SAXO6, ANO10, WASL, BTG1, LGR5, TPSAB1, SLC35D1, BRINP3, HSD11B2, SYNE1, FHOD3, ATP2C2, EXPH5, SATB2, TARP, VEGFA, ASB13, SMURF2, KRR1, CYFIP2, PLA2G7, GNPTAB, CHST2, ITM2C, ZKSCAN1,
KIF5B, ERMP1, ADD3, CDK8, CA12, SH3YL1, DDAH1, KMT5B, HAUS3, TFRC, CEP350, PIR, NFATC3, CXCL9, TMEM243, FGFR3, FAM53B, POU2AF1, CKS2, BUB3, AEBP1, CERS6, HMGCS2, MAP3K5, SEL1L3,
AKR1C3, NVL, SOSTDC1, UGDH, CRYM, ADO, SLC39A8, PFKL, IGFBP4, OFD1, BRD2, PTGDS, FBXL14, SPOCK2, CD177, BCL11A, LXN, DKFZP586I1420, IQGAP2, YBX3, PPFIA4, CDK14, LTBP1, PALLD, ACSL5,
PCYOX1, SELENBP1, AGPAT5, OCRL, DPYSL2, NAA15, H2AX, TMEM158, PCNX4, HMGB3, SLC26A3, INPP5A, ANP32A, SERPINI1, DCK, TUBB4B, ESM1, PLEKHF2, MYBL1, MS4A3, NFASC, PTPRD, HLA-DQA1, PRKCZ, SRGN,
TGIF1, TCF4, CALB1, SDC1, AK1, ASXL2, CXADR, RAPSN, TRIM37, DNAJB14, ALDH2, LEPR, RBL2, STAG2, FNDC3B, PPP4R3A, DPY19L2P2, CYP4F3, GRK2, KLRC3, CLC, ING3, AGO3, TOPORS, THAP12,
ROCK2, ACTR3B, ICA1, SYNE3, LRFN4, DMTF1, HTRA1, ADAM22, KLF5, MUC2, PKP2, FABP1, CSRP2, KBTBD11, SLC7A5, IDI1, MAN1C1, SETD6, NRXN2, NOTCH1, FAM169A, MSL2, ATP6V0D1, SLC6A8

Set: TNFRSF19
tumor necrosis factor receptor superfamily, member 19. The protein encoded by this gene is a member of the TNF-receptor superfamily. This receptor is highly expressed during embryonic development. It has been shown to interact with TRAF family members, and to activate JNK signaling pathway when overexpressed in cells. This receptor is capable of inducing apoptosis by a caspase-independent mechanism, and it is thought to play an essential role in embryonic development. Alternatively spliced transcript variants encoding distinct isoforms have been described. [provided by RefSeq, Jul 2008] (NCBI Entrez Gene Database, 55504)
Link: https://ncbi.nlm.nih.gov/gene/55504
